Organism: Mus musculus (genes given as human orthologs)
Source: ChEA3 benchmark signatures
Content: genes that go up after a single transcription factor is knocked out, knocked down or overexpressed (GEO study)

Genes (293):
SH3GLB2, IMPA1, NDFIP1, AQP4, SEPTIN8, SLC25A1, INPPL1, HDAC1, RHEB, PXN, MB21D2, NAA20, PAK4, IGFBP2, TMCC2, FGFRL1, CDH2, BAG1, IFITM2, SLC16A1, COL9A1, MGAT4B, VIM, TUSC3, GPR37L1,
ABTB2, NPTN, MOB4, FBXO7, NIBAN2, TIMP4, PLEKHB1, A2M, TCEAL9, GAPDH, CTNNB1, NEDD4, PYGB, PABPN1, TPI1, OLFM2, PACSIN2, IGFBP3, ITPKB, STRN4, KLHL13, CLU, PTGR3, ID3, PEG3,
H19, PRKCA, CALR, PTOV1, CBLN2, FZD1, MBNL1, CTXN1, DYNLRB1, ATP1A2, MPI, LDHA, YWHAH, CAPNS1, LHFPL3, S100A11, COL20A1, DYNLL1, HSPB8, TMCO1, GFAP, ARL3, MFSD2A, PXDC1, CD9,
GNB2, MMD2, PHPT1, LAPTM4A, PPP2R2B, KCTD4, NHERF1, RNF128, KCNA5, IRS2, ID4, ME1, HSPH1, MYL9, SLC25A18, WASF1, ADAM11, HSP90AB1, TAB2, WDR1, PNP, ENC1, AKIRIN1, PCSK1N, ANP32B,
SLC14A1, PMP22, NEGR1, RGCC, AMPD3, TMEM176B, LIMS2, PTMS, FADS2, UCK2, MIDN, UGDH, TCEAL3, SERPINE2, COBLL1, SLC24A3, EID1, PLOD2, ARHGAP20, CYB5R3, OAT, CCDC3, GNAI2, TNFRSF1A, ARSB,
PRKCQ, SEPTIN5, ABHD3, ATP6V0A2, SOX10, MATN1, SLC28A2, ISLR, KCNA1, OPN3, LCAT, ALDOA, DDAH1, ITM2C, MT3, NACC2, ID2, LHFPL2, PHF10, PEBP1, SCRG1, HEY1, NEAT1, NCAN, H1-2,
LCN2, SIPA1L2, CYFIP2, ATP6V0E1, NAP1L1, LXN, EHD3, THY1, C1QL1, SERPINF1, SLC22A17, RHBDF1, RND2, BRCA1, S100A1, ITPRID2, GHITM, S100A4, BEX1, PKM, REEP1, GP1BB, MFGE8, LRRC8A, EDNRB,
FLOT1, GNG4, PTPRZ1, FRMD6, PFKM, TMEM176A, TCF4, GPRASP3, SH3PXD2A, SOX6, SULF2, CDC42EP3, GLUD1, MLC1, PPP1R18, SASH1, TAGLN, DIXDC1, GPM6A, PHLDB1, COL2A1, MLF2, GPR17, FYN, CBFB,
ENAH, PCDH7, BCHE, CPM, NDRG2, ITM2A, LDHB, RAB11A, CDKN1C, COL16A1, TMBIM6, SH3D19, SPARC, TSEN34, TPM4, NCKAP1, ABHD12, TST, MATN4, ALDH1A1, ID1, MAGED1, PCBP1, PCDHGA10, CCND2,
METRN, OLIG2, EVI5, SCAMP2, HIF1A, NLGN2, CST3, TAF13, CASK, ADGRB2, ELOVL5, HOPX, HADHA, SH3BGRL, AFAP1L2, COL9A3, IGF2, CHSY1, IFITM3, CACNG4, SKP1, TMEM47, ARHGAP5, FBP1, SLC35E3,
TNR, MGLL, PHYHIPL, FAM163A, PFN2, FKBP9, BMP4, TSC22D1, CLIP3, DHRS1, SRP14, FCHSD2, CHML, S100A13, COL11A2, GSTM1, CHST11, ANTKMT, CRIP2, FXYD6, SQSTM1, MEX3B, SLC1A1, FAM89A, ATP1B2,
COL11A1, ASRGL1, PPP3CA, PTPRE, CHODL, RBBP7, PREX1, CAV1, TSHZ1, FNTA, FBXO2, NUDT3, PCOLCE, UBC, S100B, PFKL, NDUFA1, NKX2-2

Experiment: MYRF KO MOUSE GSE15303 CREEDSID GENE 2306 UP
